Organism: Homo sapiens
Source: Harmonizome dataset Carcinogenome Chemical Perturbation Carcinogenicity Signatures
Set type: small molecule perturbation
Association: gene-small molecule perturbation associations by differential expression of gene following small molecule perturbation
Measurement: gene expression by L1000 assay

Increased expression (114):
- HOXA5 (homeobox A5)
- TCEA2 (transcription elongation factor A2)
- ZNF586 (zinc finger protein 586)
- GPER1 (G protein-coupled estrogen receptor 1)
- COMP (cartilage oligomeric matrix protein)
- CNPY3 (canopy FGF signaling regulator 3)
- IL1B (interleukin 1 beta)
- AGL (amylo-alpha-1,6-glucosidase and 4-alpha-glucanotransferase)
- TBPL1 (TATA-box binding protein like 1)
- SSBP2 (single stranded DNA binding protein 2)
- DRAP1 (DR1 associated protein 1)
- USP7 (ubiquitin specific peptidase 7)
- PNKP (polynucleotide kinase 3'-phosphatase)
- GARRE1 (granule associated Rac and RHOG effector 1)
- CHMP6 (charged multivesicular body protein 6)
- ZNF134 (zinc finger protein 134)
- ZNF551 (zinc finger protein 551)
- NELL1 (neural EGFL like 1)
- EML3 (EMAP like 3)
- PANK4 (pantothenate kinase 4 (inactive))
- MOK (MOK protein kinase)
- CNRIP1 (cannabinoid receptor interacting protein 1)
- EDEM1 (ER degradation enhancing alpha-mannosidase like protein 1)
- NUDT1 (nudix hydrolase 1)
- NOSIP (nitric oxide synthase interacting protein)
- PYCR1 (pyrroline-5-carboxylate reductase 1)
- NRIP1 (nuclear receptor interacting protein 1)
- ZNF329 (zinc finger protein 329)
- FCHO1 (FCH and mu domain containing endocytic adaptor 1)
- GNG7 (G protein subunit gamma 7)
- ALX1 (ALX homeobox 1)
- SLC75A1 (solute carrier family 75 member 1)
- MCOLN1 (mucolipin TRP cation channel 1)
- TASL (TLR adaptor interacting with endolysosomal SLC15A4)
- CDC45 (cell division cycle 45)
- SNX11 (sorting nexin 11)
- ZNF419 (zinc finger protein 419)
- ZNF606 (zinc finger protein 606)
- ZNF587 (zinc finger protein 587)
- CHN1 (chimerin 1)
- PRPF3 (pre-mRNA processing factor 3)
- WRAP73 (WD repeat containing, antisense to TP73)
- PHACTR1 (phosphatase and actin regulator 1)
- KCTD5 (potassium channel tetramerization domain containing 5)
- FBXO7 (F-box protein 7)
- BANP (BTG3 associated nuclear protein)
- TREM1 (triggering receptor expressed on myeloid cells 1)
- STEAP1 (STEAP family member 1)
- PRR5 (proline rich 5)
- ATAD3A (ATPase family AAA domain containing 3A)
- PENK (proenkephalin)
- ZNF587B (zinc finger protein 587B)
- DEF8 (differentially expressed in FDCP 8 homolog)
- DPF2 (double PHD fingers 2)
- SAP25 (Sin3A associated protein 25)
- PIEZO1 (piezo type mechanosensitive ion channel component 1 (Er blood group))
- METTL22 (methyltransferase 22, Kin17 lysine)
- PSMD10 (proteasome 26S subunit, non-ATPase 10)
- BIRC7 (baculoviral IAP repeat containing 7)
- RBM42 (RNA binding motif protein 42)
- SCAND1 (SCAN domain containing 1)
- EIF1B (eukaryotic translation initiation factor 1B)
- HAPSTR1 (HUWE1 associated protein modifying stress responses)
- KEAP1 (kelch like ECH associated protein 1)
- GNAI1 (G protein subunit alpha i1)
- TFPT (TCF3 fusion partner)
- MTA1 (metastasis associated 1)
- ZNF671 (zinc finger protein 671)
- TSKU (tsukushi, small leucine rich proteoglycan)
- CBR3 (carbonyl reductase 3)
- LCN1 (lipocalin 1)
- SUV39H1 (SUV39H1 histone lysine methyltransferase)
- MAD2L1BP (MAD2L1 binding protein)
- PKIG (cAMP-dependent protein kinase inhibitor gamma)
- SIGIRR (single Ig and TIR domain containing)
- ORC6 (origin recognition complex subunit 6)
- TATDN2 (TatD DNase domain containing 2)
- AGR2 (anterior gradient 2, protein disulphide isomerase family member)
- UBE2M (ubiquitin conjugating enzyme E2 M)
- IST1 (IST1 factor associated with ESCRT-III)
- EXOSC4 (exosome component 4)
- PPIE (peptidylprolyl isomerase E)
- NDEL1 (nudE neurodevelopment protein 1 like 1)
- BCL7B (BAF chromatin remodeling complex subunit BCL7B)
- ITGBL1 (integrin subunit beta like 1)
- ECSIT (ECSIT signaling integrator)
- ZNF813 (zinc finger protein 813)
- MORC3 (MORC family CW-type zinc finger 3)
- PDLIM1 (PDZ and LIM domain 1)
- GIN1 (gypsy retrotransposon integrase 1)
- ZNF143 (zinc finger protein 143)
- SERPINB6 (serpin family B member 6)
- COG2 (component of oligomeric golgi complex 2)
- ELOVL6 (ELOVL fatty acid elongase 6)
- CCDC85B (coiled-coil domain containing 85B)
- RSBN1 (round spermatid basic protein 1)
- ZNF211 (zinc finger protein 211)
- ACTL6A (actin like 6A)
- HSPBP1 (HSPA (Hsp70) binding protein 1)
- P3H1 (prolyl 3-hydroxylase 1)
- CCNE1 (cyclin E1)
- TDP2 (tyrosyl-DNA phosphodiesterase 2)
- GMEB1 (glucocorticoid modulatory element binding protein 1)
- PHGDH (phosphoglycerate dehydrogenase)
- SNRNP40 (small nuclear ribonucleoprotein U5 subunit 40)
- ATP6V0B (ATPase H+ transporting V0 subunit b)
- DNAJB1 (DnaJ heat shock protein family (Hsp40) member B1)
- TBC1D10C (TBC1 domain family member 10C)
- ZNF304 (zinc finger protein 304)
- MAP2K3 (mitogen-activated protein kinase kinase 3)
- CAPZA2 (capping actin protein of muscle Z-line subunit alpha 2)
- HAAO (3-hydroxyanthranilate 3,4-dioxygenase)
- CSTF2 (cleavage stimulation factor subunit 2)
- PRKAB2 (protein kinase AMP-activated non-catalytic subunit beta 2)

Decreased expression (114):
C2CD5 SYNE2 TCTA S100A4 ANXA2 UBE3C TOR1A NCK2 TCTN1 DYNLT3 HMGCS1 IGFBP7 HACD3 GNAS LDHD OXA1L NUDT9 METRN PSMD5 ANKRD10 CORO1A CD53 CRTAP MSMO1 C1QBP
HSPD1 PCYOX1 GSTK1 BBS1 TUBA4A ARFIP2 PCBD1 NCAPG2 TP53 BCL2L2 CARMIL1 NDUFA10 CDH18 STAT3 CAPN2 PSME2 GNAI2 AUH EPM2AIP1 NFKBIA INSIG1 SERINC1 DNAJB6 ECD CTSC
ATP1B1 ITM2B RPS6KA1 CANX MAPK8 MYC SLC25A3 NUP133 JAK1 SSR3 ADA2 PDIA3 KDM3A CCDC25 INTS3 MLEC F3 CDC25B DNAJC5 TMEM43 DLST DAG1 WWC1 HMGA2 PPP2R5E
GNB5 MRPS16 PYGL CDV3 MYOM2 IQGAP1 EPB41L4B TTPAL MTR GOLGA3 SMARCAL1 TOPBP1 NAA35 CRYAB EFCAB14 IARS2 EGFR CHMP1B SPEG CCDC86 CBR1 CCDC91 ANKFY1 USH1C ARFGEF2
FOXO3 AACS SPTSSA GFUS CTSH CLSTN3 PTGER4 SRSF6 CASP3 SULT1C4 CYBRD1 AOX1 HMGCR DNAJB2

Set: CRCGN015_MCF10A.TP53.M_24H:J11
tretinoin 33.43 um perturbation at 24 h in MCF10A.TP53.M (Carcinogenome)
